Silenced gene: TCEA2
Species: Homo sapiens
Database: CM4AI KOLF21J CRISPRi Gene Perturbation Atlas, Harmonizome

Up-regulated genes (191):
PRSS50, CLK4, ATP8B4, MEIOSIN, TPBG, CHCHD7, ZSCAN4, RNASE10, MSANTD1, FCER1G, PSMD9, CACNG1, DHH, TBX3, NCF1, ABCB11, CFAP299, HEATR9, ISOC1, CUL4B, SMIM5, H4C12, GATA3, C1orf159, SLITRK1,
PRPH, DLL4, CD2, BTNL2, EDN3, FAIM2, GJD4, CHD1, MEPE, STOX2, LOXHD1, DUT, AVPR1B, KLK15, ITIH3, SLITRK6, WDR54, YIPF7, KLHL41, CT55, ABLIM3, ASIC4, CCDC137, MYH9, NCF4,
PRR19, PRDM9, GIPC2, GEM, CLCF1, CLEC18C, ZG16B, LOC122455342, FADS6, NOTO, OR6F1, TG, CIMAP2, ZACN, MESP1, MBOAT4, EVI2A, MS4A4E, ADH1B, TGM4, LTV1, TSLIG3C, FUT6, TGM3, MYH8,
CFAP97D2, YAE1, ENDOU, P4HA2, GNRH2, NFYA, ARGFX, TOPAZ1, LPAR5, TBC1D9, MNX1, RHOD, C20orf144, ZC3H12D, SPDYC, CWH43, NUDT3, XKRX, FXYD3, SRMS, ENY2, ITIH2, TAS2R19, NLRX1, ZBTB25,
FCN3, MUC22, CHMP3, SLCO2B1, TLR1, MAFB, DPPA3, SCN2B, PCDHGA9, B3GALT2, GPR12, APOL1, PTPN7, ASB5, TMEM31, KRT32, TNFSF18, RDH8, XPO4, TERF2IP, SLC12A3, SLC25A45, FSCN2, SMG6, CASQ1,
PLCH2, RTN4RL1, LTBP2, ACOX2, PDZD9, ZFYVE27, C1QTNF9, TLR7, FMO1, MAGEB1, KIF12, ST14, MYO1G, FGFBP2, KCNK15, MYH15, CIZ1, SOAT2, LRRC32, CLIC5, CRB1, LRRC36, SCO1, MFAP5, AADACL3,
SLC6A14, SMIM31, CLDN16, CLRN1, TPSD1, AZGP1, MAEL, TREX2, USP37, ATAT1, AICDA, OTOP2, ELOA2, CCNA1, TBX6, ASIC3, OR2AG2, HAPLN2, SPATA4, SLC14A1, CNTF, PHF2, CCDC186, RSAD2, TFAP2A,
HTR4, ISM2, MMP3, SPDEF, ATP10B, ERVW-1, CCDC170, BSX, CELA1, HBD, SIK2, CEP76, PGBDF, HSBP1L1, HLA-DPB1, SERPINB2
